Gene set: CRCGN015_MCF10A_48H:C08
Species: Homo sapiens
Database: Harmonizome dataset Carcinogenome Chemical Perturbation Carcinogenicity Signatures
Description: 15-delta-prostaglandin-j2 0.67 um perturbation at 48 h in MCF10A (Carcinogenome)
Set type: small molecule perturbation
Association: gene-small molecule perturbation associations by differential expression of gene following small molecule perturbation
Measurement: gene expression by L1000 assay

Increased expression (7):
- WIF1 (Wnt inhibitory factor 1)
- ARB2A (ARB2 cotranscriptional regulator A)
- BMP4 (bone morphogenetic protein 4)
- TIMM22 (translocase of inner mitochondrial membrane 22)
- MAP2K5 (mitogen-activated protein kinase kinase 5)
- TXNRD1 (thioredoxin reductase 1)
- NEFH (neurofilament heavy chain)

Decreased expression (8):
- MT2A (metallothionein 2A)
- SCYL3 (SCY1 like pseudokinase 3)
- CDC25B (cell division cycle 25B)
- FASTKD5 (FASTK mitochondrial RNA regulator 5)
- STXBP2 (syntaxin binding protein 2)
- STXBP1 (syntaxin binding protein 1)
- HEBP1 (heme binding protein 1)
- VAT1 (vesicle amine transport 1)
